CPC014 VCAP 6H-bl-010-10.0
Homo sapiens, Enrichr library LINCS L1000 Chem Pert

Set type: genes differentially expressed after treatment with a drug or compound
Resource: https://clue.io/

Up-regulated or higher (45):
- HNRNPAB (heterogeneous nuclear ribonucleoprotein A/B)
- RASGRF1 (Ras protein specific guanine nucleotide releasing factor 1)
- PLS1 (plastin 1)
- CFAP45 (cilia and flagella associated protein 45)
- PRY (PTPN13 like Y-linked)
- AMDHD2 (amidohydrolase domain containing 2)
- CAPRIN1 (cell cycle associated protein 1)
- ITGB5 (integrin subunit beta 5)
- AKR1B1 (aldo-keto reductase family 1 member B)
- ITPR1 (inositol 1,4,5-trisphosphate receptor type 1)
- SIRT3 (sirtuin 3)
- APMAP (adipocyte plasma membrane associated protein)
- IGFBP1 (insulin like growth factor binding protein 1)
- KRT19P2 (keratin 19 pseudogene 2)
- ISG20L2 (interferon stimulated exonuclease gene 20 like 2)
- RTN3 (reticulon 3)
- ARID5B (AT-rich interaction domain 5B)
- SORBS3 (sorbin and SH3 domain containing 3)
- RRN3 (RNA polymerase I transcription factor RRN3)
- ATP11B (ATPase phospholipid transporting 11B (putative))
- TRAPPC6A (trafficking protein particle complex subunit 6A)
- ATP2A3 (ATPase sarcoplasmic/endoplasmic reticulum Ca2+ transporting 3)
- CCDC144A (coiled-coil domain containing 144A)
- ZWINT (ZW10 interacting kinetochore protein)
- AURKA (aurora kinase A)
- ZWILCH (zwilch kinetochore protein)
- ABL1 (ABL proto-oncogene 1, non-receptor tyrosine kinase)
- HLA-F-AS1 (HLA-F antisense RNA 1)
- PTPN12 (protein tyrosine phosphatase non-receptor type 12)
- SMARCC1 (SWI/SNF related BAF chromatin remodeling complex subunit C1)
- CLCNKB (chloride voltage-gated channel Kb)
- IGHM (immunoglobulin heavy constant mu)
- ARHGAP12 (Rho GTPase activating protein 12)
- ZSCAN2 (zinc finger and SCAN domain containing 2)
- ICAM1 (intercellular adhesion molecule 1)
- FRMD8 (FERM domain containing 8)
- KHDRBS3 (KH RNA binding domain containing, signal transduction associated 3)
- PTK2B (protein tyrosine kinase 2 beta)
- KLHL35 (kelch like family member 35)
- EPS15 (epidermal growth factor receptor pathway substrate 15)
- GNAT1 (G protein subunit alpha transducin 1)
- KAT7 (lysine acetyltransferase 7)
- PDLIM4 (PDZ and LIM domain 4)
- ATP6V0E1 (ATPase H+ transporting V0 subunit e1)
- NRXN2 (neurexin 2)

Down-regulated or lower (31):
ACTB, AKR1C1, AKT1, AP1S1, APOC4, ASAP3, AURKA, BRCA2, CD47, CDKN2D, COPB2, CPOX, CREBL2, CRK, CTTN, DDX17, EPRS1, FKBP4, GYG2, LINC00115, MISP, NR4A3, PSMG1, RAP2A, RBM6,
RPL39L, SKIC2, SMNDC1, SPTAN1, TCEA2, ZNF148
